Gene list: GPR101 knockdown 96h HT29
Species: Homo sapiens
Database: Enrichr library L1000 Kinase and GPCR Perturbations
Set type: genes differentially expressed after knockdown, knockout, mutation or overexpression of the named gene
Resource: https://clue.io/

Up-regulated or higher (300):
A4GNT, ABCA2, ABCC10, ABCC5, ABCC9, ABCD4, ABR, ADAM3A, ADGRB2, ADGRL3, AKAP3, ALDH1L1, ALPI, ANKFY1, ANKMY1, ANKRD36BP2, AP4E1, ARHGDIG, ARL14, ASCC2, ATG14, ATOH1, BCCIP, BICDL1, BIRC3,
BMAL1, BMP8B, C1orf35, C2orf72, CA8, CBARP, CCDC68, CCDC81, CD44, CD63, CDK10, CDKL5, CDX2, CELA2A, CEP250, CHM, CHRNB4, CIRSR, CLEC4E, CLK2, CLMN, CNIH1, CNTFR, CNTN5, CNTNAP3B,
COG2, COL6A2, COL7A1, CPLANE2, CUL7, CUTC, CYRIA, DARS2, DESI2, DGKD, DMP1, DNAH2, DOC2A, DOCK3, DRD2, EBAG9, ECSIT, EFNA4, EIF2D, EIF6, EN2, EP300, EPHA3, EPHA5, ERBIN,
ERC1, ERCC1, EXOC6B, FAM162A, FAM193A, FAM204A, FBXO4, FJX1, FKBP15, FLJ13224, FXYD7, G3BP1, GALR2, GAR1, GATB, GBF1, GFM1, GIMAP4, GIMAP6, GNAO1, GNG7, GOLGA6A, GON4L, GP6, GRIA3,
GRIN2C, GRM3, GRM7, GTF3C5, H1-3, H1-5, H2AC13, H2AC16, H2AC17, H2BC11, H2BC15, H3C1, H3C11, H3C2, H3C3, H3C7, H4C2, HECW1, HERC4, HNRNPUL1, HOXA3, HPCAL4, HUWE1, IDUA, IFFO1,
IFNA16, IFNA6, IFT52, IKBKB, IKBKE, IKZF1, IL19, IL22, IL5, INTS11, IQSEC3, IRAK3, JAK2, KCNMB4, KHNYN, KIF24, KIR3DX1, KLHL12, LARP1, LAS1L, LATS1, LCOR, LHPP, LMX1B, LNPEP,
LOC100130741, LOC100507164, LOC257152, LOC440792, LPCAT3, LTB4R, LUZP1, MAGEA10, MAP3K7, MCF2, MCM3AP, MED7, MGAT4C, MOAP1, MOK, MT3, MTSS2, MUTYH, MYCNOS, MYO1A, NAA50, NARS1, NCAM1, NDFIP1, NDST1,
NDUFB6, NECTIN1, NIPBL, NOP14-AS1, NOP16, NPC1L1, NPDC1, NPFF, NPY4R, NR2E1, NRXN2, NUDC, NUP133, OMG, OR3A3, OR7E24, OSBP, OSBPL7, PACSIN3, PAFAH1B1, PAFAH2, PDPK1, PDPR, PFKFB4, PHF24,
PHIP, PHKA1, PLLP, PLPBP, PLPP2, POLI, POPDC2, POU3F2, PPEF2, PPIP5K1, PRO2012, PRODH, PRY, PSAP, PTGDR, PTPRJ, RAB27A, RAMP3, RBFA, RBM22, RPA4, RPL13, RPL18, RPL19, RPL4,
RPL6, RPL7, RPL7A, RPLP0, RPS2P45, RPS3, RRN3, RUNX2, SAFB2, SART3, SELP, SEMA3B, SEPHS2, SIGLEC15, SIKE1, SIX5, SLC25A4, SLC7A10, SMCHD1, SMIM2, SNRPD2, SPCS3, SPI1, SPRED2, SSX5,
STK3, STK4, STRN, SYT12, TAF4, TAS2R14, TBC1D31, TBX6, TEC, TEX12, TF, TFIP11, THSD4, TLL2, TLR8, TMEM186, TMEM39A, TMEM47, TMEM63A, TMPRSS15, TNFRSF10D, TNFRSF9, TOR4A, TRAF3IP2, TRAPPC6A,
TSC2, TTYH1, TUBB7P, TVP23B, TXLNG, TYW2, UBA1, UNC13A, UNC5C, USP22, UTP14A, VNN1, VWF, WWOX, YIPF6, ZKSCAN5, ZNF155, ZNF180, ZNF224, ZNF225, ZNF287, ZNF480, ZNF518A, ZSCAN32, ZZZ3

Down-regulated or lower (300):
ABCA4, ABCB11, ABCG4, ACADL, ACSM1, ACSM5, ACTG1, ADAM20, ADAMTS7, ADRA1A, AIMP2, ALKBH4, ANGPTL3, ANKS1B, ARAP1, ARHGAP10, ARHGAP45, ARMC7, ATF6, ATP2C1, ATP5F1D, BAX, BFSP2, BRF1, C1orf50,
CACNG4, CACNG5, CACTIN, CAPZB, CASR, CCDC121, CCDC134, CCDC86, CCHCR1, CCL16, CCN6, CDADC1, CDC14A, CDC37L1, CEBPB, CENPM, CENPO, CEP43, CHRNA2, CHST8, CLCN4, CNGB3, CNTLN, COBLL1, COX8A,
CRYGB, CSNK1D, CTF1, CTNNBL1, CTSZ, CYB561D2, CYTH3, DBN1, DBNDD1, DCAKD, DIO1, DNA2, DNAAF11, DNAAF8, DNMT3L, DONSON, DUX1, DVL3, DYNC1LI2, DZANK1, E2F8, ECHDC2, EGOT, ENTPD2, ERC2,
ERCC8, ETNK2, FAAP100, FAM174B, FBXO24, FKBP2, FNDC11, FNDC8, FOXL1, FRK, FRMD8, GALR1, GFRA2, GGCX, GIPR, GLP1R, GLP2R, GLRA1, GMEB1, GPR25, GRK2, GRTP1, GTPBP1, GYS2, HAAO,
HCFC1R1, HDGFL3, HLA-DRB6, HMGN5, HNF4A, HOOK1, HOXB3, HOXC13, HTR3A, HTR6, HYAL3, IFNA2, IGHG1, IL17RC, IL21R, INHBB, IQCH, ITGB6, ITPR1, JPT2, KCNH2, KIDINS220, KIF1C, KIFC3, KLF12,
KLF17P1, KMT5A, KRR1, KRTAP5-9, LBH, LGALS14, LHB, LIM2, LMBR1L, LMO1, LOC100506571, LOC730227, LPAL2, LRRC20, LRRC49, LSS, LY6G6D, LYL1, MAGEA11, MAPRE3, MBL1P, MBOAT7, MCM7, MED28, MEN1,
MERTK, METTL16, METTL2B, MGMT, MLL4, MLLT10, MMP16, MRPL16, MRPL49, MRPS16, MTHFR, MVK, MXD3, MYCN, MYD88, MYL10, NAA80, NACA2, NDUFB2, NEU2, NFATC3, NFKB2, NKAIN1, NOL10, NOP56,
NR6A1, NSD2, NUP160, ODF1, OR7E156P, OSM, PAK4, PARVB, PBX2, PCDHA10, PCYT1A, PHTF1, PI4KB, PIP4K2A, PLA2G3, PLAGL2, PLSCR3, POLR2E, POLR2J, POP4, POU2F2, PPP1CB, PPP1R12A, PPP4C, PRKAR2B,
PRPS1L1, PRUNE1, PTPN13, PURG, RABL6, RAD51, RASIP1, RBMS2, RCC1, RCE1, RECQL4, REEP5, RELA, RGR, RGSL1, RHO, RITA1, RNF32, RNF43, RPLP1, RPS12, RRP15, RTCB, SAA3P, SCAMP1,
SCAMP3, SCAPER, SEMA3F, SH3GL1, SHH, SLC12A9, SLC17A1, SLC22A14, SLC22A2, SLC29A2, SLC5A6, SLURP1, SMTN, SNTB2, SOCS6, SPATA31C2, SPATS2, SPIN1, SPN, SPRY4, SPTSSA, SREK1, ST3GAL4, STAT2, STK32B,
STMN1, STX10, SUZ12, TADA3, TBC1D10B, TBC1D29P, TBR1, TBX2, TBX4, TCEAL4, TCP10L3, TES, TEX13A, TEX13B, TFAP4, TIA1, TMED9, TMEM121, TMEM14A, TMEM214, TP53AIP1, TPST1, TRADD, TRPM8, TSBP1,
TSSK1B, TTC31, TTLL3, TUBGCP4, UBE2B, UBE2E1, UBE2W, UBOX5, UBQLN3, UTRN, VARS1, VPS8, WSB2, WTAP, YIF1B, ZBTB7A, ZIC4, ZNF205-AS1, ZNF253, ZNF254, ZNF286A, ZNF324B, ZNF385D, ZNF770, ZNF813
